Organism: Homo sapiens
Source: Enrichr library LINCS L1000 Chem Pert
Set type: genes differentially expressed after treatment with a drug or compound
Resource: https://clue.io/

Up-regulated or higher (72):
- LOXL1 (lysyl oxidase like 1)
- CREB1 (cAMP responsive element binding protein 1)
- SYNGR3 (synaptogyrin 3)
- BBS4 (Bardet-Biedl syndrome 4)
- GJD2 (gap junction protein delta 2)
- CALY (calcyon neuron specific vesicular protein)
- FAM50A (family with sequence similarity 50 member A)
- ALDOB (aldolase, fructose-bisphosphate B)
- C14orf93 (chromosome 14 open reading frame 93)
- EP300 (EP300 lysine acetyltransferase)
- STIMATE (STIM activating enhancer)
- OGFOD1 (2-oxoglutarate and iron dependent oxygenase domain containing 1)
- GNG5 (G protein subunit gamma 5)
- CLU (clusterin)
- CASKIN2 (CASK interacting protein 2)
- BHLHE40 (basic helix-loop-helix family member e40)
- PTK2B (protein tyrosine kinase 2 beta)
- DNAJB4 (DnaJ heat shock protein family (Hsp40) member B4)
- NPHP4 (nephrocystin 4)
- CLN3 (CLN3 lysosomal/endosomal transmembrane protein, battenin)
- FOXC2 (forkhead box C2)
- CPNE6 (copine 6)
- DTL (denticleless E3 ubiquitin protein ligase adapter)
- CRBN (cereblon)
- BNC2 (basonuclin zinc finger protein 2)
- ESR1 (estrogen receptor 1)
- CFH (complement factor H)
- ZRSR2 (zinc finger CCCH-type, RNA binding motif and serine/arginine rich 2)
- DSG2 (desmoglein 2)
- SLC35A1 (solute carrier family 35 member A1)
- APBA1 (amyloid beta precursor protein binding family A member 1)
- CORO1A (coronin 1A)
- EPOR (erythropoietin receptor)
- ERLIN1 (ER lipid raft associated 1)
- LMX1B (LIM homeobox transcription factor 1 beta)
- ANKRD12 (ankyrin repeat domain 12)
- HMBS (hydroxymethylbilane synthase)
- DUSP22 (dual specificity phosphatase 22)
- NOTCH1 (notch receptor 1)
- IGFBP6 (insulin like growth factor binding protein 6)
- CAPRIN1 (cell cycle associated protein 1)
- AMACR (alpha-methylacyl-CoA racemase)
- GYS1 (glycogen synthase 1)
- CCR3 (C-C motif chemokine receptor 3)
- APBB2 (amyloid beta precursor protein binding family B member 2)
- UBQLN2 (ubiquilin 2)
- C1orf35 (chromosome 1 open reading frame 35)
- GRM1 (glutamate metabotropic receptor 1)
- AASS (aminoadipate-semialdehyde synthase)
- AMT (aminomethyltransferase)
- PTMA (prothymosin alpha)
- RAC2 (Rac family small GTPase 2)
- ASRGL1 (asparaginase and isoaspartyl peptidase 1)
- SMNDC1 (survival motor neuron domain containing 1)
- MAP2K4 (mitogen-activated protein kinase kinase 4)
- CCKAR (cholecystokinin A receptor)
- MIA2 (MIA SH3 domain ER export factor 2)
- CEP104 (centrosomal protein 104)
- CDHR1 (cadherin related family member 1)
- AMDHD2 (amidohydrolase domain containing 2)
- CCL18 (C-C motif chemokine ligand 18)
- TLR5 (toll like receptor 5)
- ELF5 (E74 like ETS transcription factor 5)
- ADH5 (alcohol dehydrogenase 5 (class III), chi polypeptide)
- IFNA2 (interferon alpha 2)
- TBC1D1 (TBC1 domain family member 1)
- PSMF1 (proteasome inhibitor subunit 1)
- MAIP1 (matrix AAA peptidase interacting protein 1)
- TCERG1 (transcription elongation regulator 1)
- CD81 (CD81 molecule)
- TMEM258 (transmembrane protein 258)
- AMZ2 (archaelysin family metallopeptidase 2)

Down-regulated or lower (11):
- ALDOA (aldolase, fructose-bisphosphate A)
- BEND5 (BEN domain containing 5)
- CCNH (cyclin H)
- CLEC1B (C-type lectin domain family 1 member B)
- COPB2 (coat protein complex I subunit beta 2)
- CYP1A2 (cytochrome P450 family 1 subfamily A member 2)
- DDR2 (discoidin domain receptor tyrosine kinase 2)
- GAPDH (glyceraldehyde-3-phosphate dehydrogenase)
- HLA-DRA (major histocompatibility complex, class II, DR alpha)
- NALF2 (NALCN channel auxiliary factor 2)
- YRDC (yrdC N6-threonylcarbamoyltransferase domain containing)

Gene set: CPC004 MCF7 6H-chloroxine-10.0
